Organism: Homo sapiens
Source: Enrichr library LINCS L1000 Chem Pert
Set type: genes differentially expressed after treatment with a drug or compound
Resource: https://clue.io/

Up-regulated or higher (37):
- ADCYAP1 (adenylate cyclase activating polypeptide 1)
- AKAP9 (A-kinase anchoring protein 9)
- ASRGL1 (asparaginase and isoaspartyl peptidase 1)
- AZGP1P1 (AZGP1 pseudogene 1)
- BATF (basic leucine zipper ATF-like transcription factor)
- BTNL2 (butyrophilin like 2)
- C11orf71 (chromosome 11 open reading frame 71)
- C5 (complement C5)
- CALM3 (calmodulin 3)
- CBLL1 (Cbl proto-oncogene like 1)
- CCL25 (C-C motif chemokine ligand 25)
- CFH (complement factor H)
- DICER1 (dicer 1, ribonuclease III)
- DSG2 (desmoglein 2)
- ELAC2 (elaC ribonuclease Z 2)
- EMILIN1 (elastin microfibril interfacer 1)
- FBL (fibrillarin rRNA 2'-O-methyltransferase)
- HNF4G (hepatocyte nuclear factor 4 gamma)
- HSP90B1 (heat shock protein 90 beta family member 1)
- HSPH1 (heat shock protein family H (Hsp110) member 1)
- IGFBP1 (insulin like growth factor binding protein 1)
- IGHM (immunoglobulin heavy constant mu)
- LAP3 (leucine aminopeptidase 3)
- MELK (maternal embryonic leucine zipper kinase)
- MNAT1 (MNAT1 component of CDK activating kinase)
- NREP (neuronal regeneration related protein)
- PHGDH (phosphoglycerate dehydrogenase)
- PRCP (prolylcarboxypeptidase)
- PTK2B (protein tyrosine kinase 2 beta)
- PTMA (prothymosin alpha)
- RHOV (ras homolog family member V)
- RITA1 (RBPJ interacting and tubulin associated 1)
- SYNGR3 (synaptogyrin 3)
- TMEM258 (transmembrane protein 258)
- UBQLN2 (ubiquilin 2)
- VWA7 (von Willebrand factor A domain containing 7)
- ZNF586 (zinc finger protein 586)

Down-regulated or lower (42):
- ABCA6 (ATP binding cassette subfamily A member 6)
- ADAMTS7 (ADAM metallopeptidase with thrombospondin type 1 motif 7)
- AICDA (activation induced cytidine deaminase)
- AMDHD2 (amidohydrolase domain containing 2)
- ANGEL2 (angel homolog 2)
- APMAP (adipocyte plasma membrane associated protein)
- APPBP2 (amyloid beta precursor protein binding protein 2)
- ATP2B1 (ATPase plasma membrane Ca2+ transporting 1)
- BAHCC1 (BAH domain and coiled-coil containing 1)
- BCLAF1 (BCL2 associated transcription factor 1)
- BHLHE40 (basic helix-loop-helix family member e40)
- CALU (calumenin)
- CANX (calnexin)
- CCDC33 (coiled-coil domain containing 33)
- CCDC40 (coiled-coil domain 40 molecular ruler complex subunit)
- CD209 (CD209 molecule)
- CD33 (CD33 molecule)
- CD55 (CD55 molecule (Cromer blood group))
- CDKN1C (cyclin dependent kinase inhibitor 1C)
- DCAF8 (DDB1 and CUL4 associated factor 8)
- DSP (desmoplakin)
- EBP (EBP cholestenol delta-isomerase)
- EHMT1 (euchromatic histone lysine methyltransferase 1)
- ELK4 (ETS transcription factor ELK4)
- ENPP1 (ectonucleotide pyrophosphatase/phosphodiesterase 1)
- FDFT1 (farnesyl-diphosphate farnesyltransferase 1)
- GCAT (glycine C-acetyltransferase)
- HLA-DMA (major histocompatibility complex, class II, DM alpha)
- HLA-DRA (major histocompatibility complex, class II, DR alpha)
- IDH2 (isocitrate dehydrogenase (NADP(+)) 2)
- LPGAT1 (lysophosphatidylglycerol acyltransferase 1)
- LSR (lipolysis stimulated lipoprotein receptor)
- PGM1 (phosphoglucomutase 1)
- PPIL2 (peptidylprolyl isomerase like 2)
- RAC2 (Rac family small GTPase 2)
- STAT5B (signal transducer and activator of transcription 5B)
- TMEM230 (transmembrane protein 230)
- TMEM97 (transmembrane protein 97)
- ZNF783 (zinc finger protein 783)
- ZNF79 (zinc finger protein 79)
- ZNHIT2 (zinc finger HIT-type containing 2)
- ZNHIT6 (zinc finger HIT-type containing 6)

Gene list: CPC006 A375 6H-BRD-K52075040-44.4
